Organism: Homo sapiens
Source: Harmonizome dataset LINCS L1000 CMAP CRISPR Knockout Consensus Signatures
Set type: gene perturbation
Association: gene-gene associations by differential expression of gene A following perturbation of gene B
Measurement: gene expression by L1000 assay

Increased expression (249):
XIC, IFIT1, MX1, IFI27, SIRT3, ISG15, DEFB1, CCN2, TRIM22, UBE2L6, HERC6, GSTP1, S100A10, IFI6, TUBB2A, CHP1, KRT5, PAK1, CRYBG1, S100A7, PROM1, KRT14, CA2, MYB, PI3,
IFI44L, ADI1, RAB11FIP1, BLNK, OAS2, H1-0, TFPI2, IFI44, CXCL8, ADD3, MT1E, CRYAB, TUBA1A, HSD17B11, SERPINB2, RCBTB2, MEF2C, IFIT3, BAMBI, SPRR1B, KCNJ16, SLC1A1, MT1X, BBOX1, RCAN1,
RHCG, PMAIP1, IGFBP6, IL1RN, ECM1, LTF, CXCL2, MAL, TNFSF10, SLC2A3, KRT15, IRF7, KRT6A, SLC15A2, OAS1, IFITM1, SPRR2B, PELI1, VAMP8, IFITM2, LAMP3, IFIH1, ATF3, SGK1, SERPINB1,
EGR3, YBX3, MAP1LC3B, KLK10, MYO1C, ZNF185, ISG20, DDX60, GPX1, THEMIS2, SPRR3, GRAMD1C, YPEL5, SAMD9, PLAUR, SH3TC1, RARRES1, MAOB, FOSL2, RBM47, HSPA1A, FAR2, S100A8, CRCT1, KLF6,
TAGLN2, CD52, SYNE3, HBEGF, DRC9, ID3, PRKAR2B, RGS2, NPY, EZR, RIGI, CDKN1A, FLRT3, MT1HL1, ZFP36L2, BLTP2, AREG, ARMCX1, RIOK3, CXCL1, CLDN10, PSAP, CRABP2, MIR22HG, VCAN,
CLCA4, IFITM3, S100A14, NLRP2, KLK11, LILRA2, PADI2, ALDH2, CRIP1, XPO7, CD9, FRMD4B, SH3BGR, GALNT6, PKP1, TPM2, SAT1, PSMB8, CHMP1B, SIK1, IL1B, GABARAPL1, DNTT, F2RL1, MCL1,
SPRR1A, SLC2A5, PRPF4, DNAJB9, IFT20, NCF2, TACSTD2, LGALS3, NR4A2, CLCA2, BPGM, TOB1, LCP1, PTPRE, AKIRIN1, IER3, OAT, PLSCR1, AOC1, KRT6B, CEP15, PDZK1IP1, MT1H, PLIN3, TRIM29,
MPO, MME, PRR13, NT5C2, GLRX, S100A11, LAT2, PDE4B, FBXW7, NDRG4, TADA2A, MT1G, RAPGEF2, DHRS9, NEBL, CSTA, RGCC, DAZAP2, ALAD, PDZK1, PCLO, SMCO4, TFF1, CRNN, OGDHL,
SPINK5, CSGALNACT1, FOSB, SPINT2, NDRG1, TNNT1, BAALC, BMP2, SERPINB9, SELL, GAB2, CMAHP, R3HDM4, MMP1, SERPINB4, NUDT4, MYOF, INHBA, PDCD4, EIF5A, SLC22A4, TRIP6, FAS, CD59, BST2,
APLP2, SERPINB3, ABCA1, KLF10, MARCHF2, AAMDC, POSTN, DMTF1, IRF9, TUFT1, UBE2H, EMP1, DDIT3, LIG4, KLF4, TRPS1, RUBCNL, GOLT1B, PPP1R15A, CETN2, SLC16A4, DLD, IL1R2, OAS3

Decreased expression (248):
RPS4Y1, DNAJA3, SNAI2, NFKBIE, PCNA, KDM5D, PMP22, CD320, EIF1AY, FRZB, ENPP1, PLOD2, PURA, LIMCH1, BTBD3, C3, XCL1, OLFM1, PBX1, WT1, GZMA, CPE, SLC29A1, TGFBR3, PFDN4,
BCHE, ITM2A, PDE10A, INSM1, ABCC4, CCL19, MAGEA3, MYH11, VCAM1, TENT4A, RTN1, CALD1, ZBTB16, TIMP3, TGFBI, GZMB, CDK5R1, NEUROD1, DMBT1, KIF18B, ADARB1, LRP5, RRBP1, TRIM44, PHACTR2,
PDLIM3, ASPN, AMIGO2, NELL2, PIR, UGT2B28, MYBL1, MXRA8, CCL5, TGM2, MFAP4, GALNT2, FABP4, WWC3, PCSK6, GNAS, NELFCD, PRF1, CP, CBS, DIPK1A, RGS16, KIF20A, PLPP1, AMDHD2,
DEK, RPS6KA5, FXYD6, COL6A2, SUV39H1, ADH1B, IGFBP1, SDF4, GZMH, PAX6, MECOM, ANKRD27, DPYSL3, PLA2G2A, IL2RB, CDH11, SDC2, ACKR3, CEL, CCL4, CPS1, CXCL9, TPSAB1, NDUFB6, MAOA,
MEIS2, ADAMDEC1, CD96, TLE2, SLCO1B3, PTCH1, HBB, DDR2, CPB1, CRNKL1, PHTF2, DDX3Y, RNASE1, AUTS2, ELOVL5, C1R, BID, ABCC10, GUSB, CNPY3, CENPB, AKR1C3, SNX5, COL11A1, VKORC1,
DEFA5, L1CAM, TSPAN4, SLC39A14, TNS3, PSMA2, SKP2, GNMT, ACTG2, MFAP5, PDGFRL, KLRK1, ASPM, ITPR3, DHX29, RAB33A, LBR, SLC38A1, SEPTIN10, APMAP, KLRB1, GZMK, TMEM109, USP9Y, GINS1,
CTSK, ABCB6, CD48, ADAM9, ALDH1B1, CD8A, MTUS1, FZD2, UGT2B17, HYOU1, MEIS1, GNG12, GRIA2, EPYC, CTNNAL1, FOXF1, GCH1, IDO1, PLA2G4A, GPR18, STK10, FAM162A, SMARCC2, CAVIN1, PTK7,
MBL2, TMEM204, PRC1, PLN, SKIC2, CYP2A6, CHN2, COL9A1, UGDH, SMAD7, ST3GAL1, HAT1, FLOT1, CCL11, CCNB1, DVL1, ST6GALNAC5, THEM6, RBL2, RAPSN, RAMP1, TFR2, LAPTM4B, COL15A1, KLHL23,
FRS2, IPO9, GNLY, IKBKE, PRKACB, PCK2, CCL21, PCDH17, HOMER2, GALNT7, GPX2, TMEM158, IL11RA, DPP8, MLPH, ABHD17A, DLK1, UXT, CADM1, PANK2, EPHB2, HDAC1, CYFIP2, PTGIS, CLEC2B,
APBA2, HTR3A, HNRNPA3, LDOC1, LMOD1, CNOT7, NXT1, RUNX3, MCTP2, FBXO21, TGFB1I1, CACNA2D2, TMT1A, VEGFA, AGAP1, TBC1D30, TUBG1, ELN, DEXI, FBLN1, MAN2A1, LGR5, SERBP1

Gene list: PDE4DIP
phosphodiesterase 4D interacting protein. The protein encoded by this gene serves to anchor phosphodiesterase 4D to the Golgi/centrosome region of the cell. Defects in this gene may be a cause of myeloproliferative disorder (MBD) associated with eosinophilia. Several transcript variants encoding different isoforms have been found for this gene. [provided by RefSeq, Aug 2010] (NCBI Entrez Gene Database, 9659)
Link: https://ncbi.nlm.nih.gov/gene/9659
